BRD-K73109821_-666_SKB_24.0_h_10.0_um
Homo sapiens, Harmonizome dataset LINCS L1000 CMAP Signatures of Differentially Expressed Genes for Small Molecules

Set type: small molecule perturbation
Association: gene-small molecule associations by differential expression of gene following small molecule perturbation
Measurement: gene expression by L1000 assay

Increased expression (39):
- 1060P11.3
- ADGRF5 (adhesion G protein-coupled receptor F5)
- AREG (amphiregulin)
- ATP11B (ATPase phospholipid transporting 11B (putative))
- CDC42BPA (CDC42 binding protein kinase alpha)
- CDH1 (cadherin 1)
- CTAG2 (cancer/testis antigen 2)
- GAGE3
- GALNT3 (polypeptide N-acetylgalactosaminyltransferase 3)
- GALNT6 (polypeptide N-acetylgalactosaminyltransferase 6)
- GUCY1A1 (guanylate cyclase 1 soluble subunit alpha 1)
- HBEGF (heparin binding EGF like growth factor)
- HES1 (hes family bHLH transcription factor 1)
- HGD (homogentisate 1,2-dioxygenase)
- HOPX (HOP homeobox)
- HOXD1 (homeobox D1)
- IGL (immunoglobulin lambda locus)
- JAG1 (jagged canonical Notch ligand 1)
- JCHAIN (joining chain of multimeric IgA and IgM)
- KRT81 (keratin 81)
- LDHB (lactate dehydrogenase B)
- LY75 (lymphocyte antigen 75)
- MAFF (MAF bZIP transcription factor F)
- MAGEA3 (MAGE family member A3)
- MAGEA6 (MAGE family member A6)
- MPZL2 (myelin protein zero like 2)
- NLRP2 (NLR family pyrin domain containing 2)
- NRGN (neurogranin)
- OAT (ornithine aminotransferase)
- PON3 (paraoxonase 3)
- POSTN (periostin)
- SCGB1D2 (secretoglobin family 1D member 2)
- SCGB2A1 (secretoglobin family 2A member 1)
- SCN3A (sodium voltage-gated channel alpha subunit 3)
- SELENBP1 (selenium binding protein 1)
- TBX3 (T-box transcription factor 3)
- TBXA2R (thromboxane A2 receptor)
- VTCN1 (V-set domain containing T cell activation inhibitor 1)
- XIST (X inactive specific transcript)

Decreased expression (45):
EDF1 MYL9 DES IGFBP2 ABHD4 GAA ZIC1 IRS1 RHOB RAD23B ACTC1 GALNT14 RAB11FIP2 BASP1 AKR1C3 PROM1 AKAP12 POPDC3 AOX1 LGALS3BP METRN SLC16A3 TWF2 MRPL12 TP53
EIF4EBP1 TFF1 CTBP1 FABP5 NRCAM VAT1 MTA1 KLF4 CCND1 POLR2I SRPX SET PRMT1 PEBP1 SPATS2L ANXA6 NFKBIA TPM2 LOXL1 EMX2
